Tubulitis Differ Indication Allografts GSE161705 1
Homo sapiens, Enrichr library RNAseq Automatic GEO Signatures Human

Study: GSE161705
Set type: genes differentially expressed between conditions of a GEO RNA-seq study

Up-regulated or higher (250):
GOLGA2P10, MCOLN3, ANGPTL8, AFF1, MTA3, CYP2C8, FZD3, DZANK1, CCNC, RASAL1, KLC2, SLC12A2, DCDC2, CCDC82, ZNF608, PUS7, RNF215, TSPAN13, RAB3GAP2, GNPNAT1, PTP4A1, ARFGEF1, PLGLB2, RIC8B, WNT2B,
VN1R1, TSGA10, GTF2IRD1, GSTCD, FAM86DP, EVI5, PTS, RP11-392E22.9, PPAT, P3H2, CCNYL2, AMH, CSNK1G3, FAM199X, TGFA, ZNF823, IMPG1, CYTH2, NRBP2, ZDHHC23, ABCA3, MAP9, PAFAH1B2, GNPDA2, USP6,
POMT2, PDK4, FAT1, MCU, ZNF365, ZFC3H1, RBM41, EDA2R, TMTC3, ATP6V0CP1, NAPG, ZNF229, CNTN3, VPS13A, DYNC1LI2, CIBAR1, NPAS2, DHRS2, GPR180, SEC14L6, PTPRU, C3orf52, MARCHF5, OCRL, VEZT,
ZNG1F, TNPO1, ARHGAP39, FAM133CP, NIPAL2, KITLG, DDX52, ZNF215, ZSCAN9, SNX32, FABP2, CTTN, ATPSCKMT, ADGRA3, STRN3, AC008565.1, HLCS, FER1L4, TMEM64, RPS26, DCUN1D4, C12orf75, TUFT1, GRHL1, CTTNBP2,
GSKIP, TRUB1, TRIM32, PPFIBP1, TEAD1, YAF2, ANXA3, CLCF1, BSN, STAC2, ABTB2, RPE, FAM86FP, SCGB3A2, GALNT7, RNF180, CLOCK, PAM16, MIB1, FO538757.1, LRRC40, NAE1, CALCRL, NDRG4, SLC25A5P1,
AC112229.1, HOOK1, SMYD2, EFCAB13, AP4M1, TRPV6, CUEDC1, SSC4D, CCDC120, RP11-152F13.13, DHX32, PRKCI, DPY19L2, DNAAF3, B9D1, CGN, PGCKA1, RAB18, SLC39A13, SEC61A2, RNF128, CTXN1, SGPP1, PLEKHH1, KLHL42,
PNPLA2, DUXAP9, RBBP8, DPY19L3, DCUN1D2, NCKAP1, HAS3, ANKRD52, REEP3, ELMOD2, USP43, HSPA12A, KIF28P, CFAP119, CEP170B, DDX11L2, SRGAP1, LRP12, JADE1, OTUD6B, KAZN, C1QL4, YTHDC2, BET1, MAP1LC3C,
METTL22, GOLGA6L4, RP11-159D12.5, TIMCC, PON2, MKRN2OS, PSMD12, ANKS6, ESRP2, TXNDC9, CLDN12, GIPC1, PAWR, RUFY2, MYEF2, ZNF23, PLEKHA1, SETD6, NBEA, MAP3K7, PICK1, PM20D2, GULP1, TRIM17, OXTR,
BBS7, MINDY3, EPS8L2, ZBTB38, RNF2P1, LRWD1, ZNF334, SLC4A11, PSTK, XBP1P1, WDR26, AGR3, RGPD6, PTPDC1, SIPA1L3, GEN1, CEACAM19, AC008522.1, UGGT2, GRM6, RBFA, LSMEM1, KCNC3, SLC75A1, NPEPPS,
USP45, TGIF1, FSD1L, ZNF33A, SLC39A10, SLC9C1, NDUFAF7, SLC35F4, MATCAP2, ANKS3, SLC25A46, TLCD4, TLCD4-RWDD3, TWF1, NECTIN4, RIMS3, RP11-1223D19.1, SYT16, ACBD6, CROT, DNMT3B, PGBD1, MPP3, RP11-72M10.4, GFAP

Down-regulated or lower (250):
HAPLN3, MATK, RUFY4, SEPTIN1, FCRLA, BTN3A3, CST7, B2M, CXCL10, C16orf89, TPSB2, SLAMF7, PTGER4, LCK, P2RY12, PSMB9, ETV7, CCND1, LAG3, WIPF1, TNFRSF4, AIM2, GIMAP7, SLAMF6, CD69,
SELL, GPR174, THEMIS, IKZF1, LAIR2, STAT5A, PYHIN1, ABI3, CRTAM, PTPN7, SLAMF1, TRAT1, CCL5, P2RY14, GZMA, SLAMF8, FADS2, GBP1, EOMES, NFATC1, SP140, WARS1, TAGAP, CASS4, CTLA4,
SPN, CD3D, RAB33A, SH2D1A, JAKMIP1, TMEM229B, SNX20, ITGAL, BIRC3, HLA-F, CCR7, FCMR, CD52, ITGB7, GIMAP4, CD247, IGHD, RAC2, PLA2G2D, G0S2, ICOS, TBX21, FASLG, NELL2, TIPE2,
LIMD2, UBD, NUDT2, RGS10, PLAC8, CXCR3, PATL2, TRBV19, KLRB1, HLA-E, GIMAP8, TRAF3IP3, IL2RG, BCL2A1, CEBPA, SIRPG, GMFG, PRKCB, CALHM6, TAP1, SH2D2A, TRIM69, GZMK, PLEKHO1, PTPRCAP,
XCL2, TIGIT, CD48, IL12RB1, PRDM1, GFI1, BATF2, BATF, CTSW, TRDC, TRBC2, FXYD6, NFKBIA, IL16, CYTIP, ICAM1, GZMH, CD40LG, KLRG1, KCNA3, CD74, CD5, INSIG1, HLA-DRB1, CD3E,
PTPRC, CD83, FCRL6, CXCR6, LCP2, CD6, HLA-DPB1, ZNF683, HS3ST3B1, FCRL3, LY9, PSMB8, TNFRSF18, CD80, OLFML3, CD8B, APOL3, NLRC5, RHOH, P2RY10, NAAA, SLA2, OR2I1, S1PR4, C16orf54,
CORO1A, APOBEC3H, GPR55, GRAP2, LYZ, CCR5, PDCD1, NAALADL1, IRF1, ZNF831, IKZF3, FCN1, ST3GAL5, ADGRE5, HLA-DQA1, KLRK1, HLA-DRA, BCL11B, IL24, HLA-C, IDO1, VSIR, IL21R, RASSF5, TRGC2,
S1PR5, HLA-DPA1, CD3G, XXBAC-BPG246D15.9, RTN1, TNFAIP3, CX3CL1, COXFA4L3, UBASH3A, PLEK, CXCR4, EBI3, CXCL11, SAMD3, GPR171, PIK3R1, S1PR1, LAMP3, MMP9, IRF4, GIMAP6, ADAMDEC1, ICAM3, PRF1, NKG7,
KLF2, P2RY8, DOCK10, GPR18, HLA-DQB1, TRBC1, ARHGAP45, LTA, GBP5, FBLN1, CD8A, CD2, CXorf65, DUSP2, TIFAB, TNF, ZC3H12D, IGFLR1, ZBP1, GBP4, UVRAG, RGS1, ISG20, ITK, ARHGAP25,
GIMAP2, LTB, CSF1, GVINP1, FBXO6, IL34, DDR2, TESPA1, HCST, P2RY13, FYB1, TRAC, DPT, STAT4, SIT1, CD96, IL2RB, CXCL9, LCP1, ASB2, RUNX3, XXBAC-BPG181B23.6, PLAAT4, GNLY, VAMP5
